Gene list: Salicylic acid_RPMI-7951
Species: Homo sapiens
Database: Harmonizome dataset Tahoe Therapeutics Tahoe 100M Perturbation Atlas
Description: Salicylic acid perturbation in RPMI-7951 cell line (Tahoe Therapeutics)
Set type: drug perturbation
Association: gene-drug perturbation associations by differential expression of gene following drug perturbation
Measurement: gene expression by RNA-seq

Increased expression (100):
SMAD3, VEGFA, MYH9, HNRNPA2B1, DCBLD2, NRIP1, DSCAM, MSN, PDLIM5, ITGB1, COL7A1, WWTR1, OGT, KMT2E, NAV2, EXT1, RUNX1, HSP90AB1, COL5A3, CLIC4, HIVEP2, GLS2, HDAC9, PPP1R15A, PSME4,
ITGA5, MAP4K4, FAT1, SVIL, ZSWIM6, ZNF644, TGM2, NPTN, SMG1, CRIM1, HIF1A, JARID2, CORO1C, AFDN, BHLHE40, HPCAL1, KPNA4, CD44, HIVEP3, SETD5, SMC4, EIF4G2, MKI67, NCOA3, MED13L,
FNDC3B, RLIM, USP9X, CCNL1, VCL, RBM39, ACTN1, TRIO, XPO1, CENPF, ELL2, ADAM17, APP, ANXA2, LHFPL2, ACTN4, YWHAQ, TPX2, ACTR3, SF3B1, HSPA8, TOP2A, FERMT2, LAMC1, HNRNPH1,
SPOCK1, TBC1D5, CNOT1, SEPTIN9, ATP2C1, BRD2, UBE2H, YWHAZ, SDC4, TENT2, SLC4A7, PLEC, RAD23B, ITGAV, CPEB2, LMO7, NPM1, ETS1, TBC1D8, FNIP1, BCAR3, CTNNB1, ATP2B1, TOP1, MACF1

Decreased expression (100):
COL1A1 VIM CDH13 FN1 NDRG1 PSD3 STC1 CXCL8 B2M HSP90B1 TIMP3 COL1A2 TMSB10 MMP12 CEMIP SPARC AGAP1 TFPI2 FTL IL1B EML5 HLA-A PDIA3 IFI6 INHBA
TGFBI ZMYND8 PDE4D HLA-B TPM4 RAI14 GAPDH GLIS3 CA12 FRMD4A MTSS1 ADAMTS6 GRB10 TPT1 NAMPT MAGI2 APCDD1L SERPINE2 TPM1 HM13 SCD COL6A2 HSPA5 OXR1 GNAS
WNT5A ZEB1 RPLP1 F3 IFI16 BTG1 FTH1 RBMS3 IFITM3 ACTG1 CLMP FBN1 RND3 SLIT2 KCNMB3 VCAN RFX8 POU2F2 HLA-E PTMA SYNDIG1 EGFR BICC1 IER3 ARL4C
FAM107B SEMA5A P4HA2 SOX5 XAF1 SLC24A3 SERPINE1 MARCKS NRP1 DNAAF9 ZBTB20 SERPINH1 ZC3HAV1 RABGEF1 CASK TNS3 P4HA1 NREP TWIST2 CADM1 TMEM158 ANKIB1 CST3 CAVIN1 S100A10
